Organism: Homo sapiens
Source: Harmonizome dataset CMAP Signatures of Differentially Expressed Genes for Small Molecules
Set type: small molecule perturbation
Association: gene-small molecule associations by differential expression of gene following small molecule perturbation
Measurement: gene expression by microarray

Increased expression (100):
- CD22 (CD22 molecule)
- IL1RAP (interleukin 1 receptor accessory protein)
- ZZEF1 (zinc finger ZZ-type and EF-hand domain containing 1)
- NT5M (5',3'-nucleotidase, mitochondrial)
- DDX51 (DEAD-box helicase 51)
- PGAP3 (post-GPI attachment to proteins phospholipase 3)
- CORO7 (coronin 7)
- IFIT1 (interferon induced protein with tetratricopeptide repeats 1)
- NDN (necdin, MAGE family member)
- NELL2 (neural EGFL like 2)
- FSTL4 (follistatin like 4)
- BRME1 (break repair meiotic recombinase recruitment factor 1)
- CALML3 (calmodulin like 3)
- GAD2 (glutamate decarboxylase 2)
- GPM6A (glycoprotein M6A)
- TBC1D2 (TBC1 domain family member 2)
- PTGDS (prostaglandin D2 synthase)
- SYNPO (synaptopodin)
- INHBA (inhibin subunit beta A)
- USP2 (ubiquitin specific peptidase 2)
- CFAP410 (cilia and flagella associated protein 410)
- KCNMB2 (potassium calcium-activated channel subfamily M regulatory beta subunit 2)
- HFE (homeostatic iron regulator)
- FN1 (fibronectin 1)
- INPP5B (inositol polyphosphate-5-phosphatase B)
- KLK1 (kallikrein 1)
- KIF5A (kinesin family member 5A)
- TBXT (T-box transcription factor T)
- CARD9 (caspase recruitment domain family member 9)
- EFR3B (EFR3 homolog B)
- IGLV3-19 (immunoglobulin lambda variable 3-19)
- CCL18 (C-C motif chemokine ligand 18)
- UMPS (uridine monophosphate synthetase)
- SPOCK2 (SPARC (osteonectin), cwcv and kazal like domains proteoglycan 2)
- GNAT2 (G protein subunit alpha transducin 2)
- MAPRE3 (microtubule associated protein RP/EB family member 3)
- CAMKK2 (calcium/calmodulin dependent protein kinase kinase 2)
- FSHB (follicle stimulating hormone subunit beta)
- CCNP (cyclin P)
- PRPH2 (peripherin 2)
- S100A8 (S100 calcium binding protein A8)
- LOXL2 (lysyl oxidase like 2)
- CPS1 (carbamoyl-phosphate synthase 1)
- MARK4 (microtubule affinity regulating kinase 4)
- MAN1C1 (mannosidase alpha class 1C member 1)
- DNAJC16 (DnaJ heat shock protein family (Hsp40) member C16)
- RAB3B (RAB3B, member RAS oncogene family)
- SRC (SRC proto-oncogene, non-receptor tyrosine kinase)
- NF1 (neurofibromin 1)
- TRABD (TraB domain containing)
- KLRD1 (killer cell lectin like receptor D1)
- TTLL4 (tubulin tyrosine ligase like 4)
- MAFF (MAF bZIP transcription factor F)
- PNMA3 (PNMA family member 3)
- ZSWIM1 (zinc finger SWIM-type containing 1)
- TMOD1 (tropomodulin 1)
- ADAM28 (ADAM metallopeptidase domain 28)
- THNSL2 (threonine synthase like 2)
- CD80 (CD80 molecule)
- SLC19A1 (solute carrier family 19 member 1)
- NCOR2 (nuclear receptor corepressor 2)
- PRAMEF10 (PRAME family member 10)
- KMT2A (lysine methyltransferase 2A)
- HECW1 (HECT, C2 and WW domain containing E3 ubiquitin protein ligase 1)
- ADORA1 (adenosine A1 receptor)
- RND1 (Rho family GTPase 1)
- GLIPR1 (GLI pathogenesis related 1)
- NMBR (neuromedin B receptor)
- OSBPL10 (oxysterol binding protein like 10)
- GNAO1 (G protein subunit alpha o1)
- TIMP3 (TIMP metallopeptidase inhibitor 3)
- RGS12 (regulator of G protein signaling 12)
- CARTPT (CART prepropeptide)
- PRDM12 (PR/SET domain 12)
- MST1 (macrophage stimulating 1)
- TCF7L1 (transcription factor 7 like 1)
- NEUROG1 (neurogenin 1)
- PTH1R (parathyroid hormone 1 receptor)
- CDH2 (cadherin 2)
- CYP2D6 (cytochrome P450 family 2 subfamily D member 6 (gene/pseudogene))
- PITX1 (paired like homeodomain 1)
- BLTP1 (bridge-like lipid transfer protein family member 1)
- ECE1 (endothelin converting enzyme 1)
- PLAC4 (placenta associated 4)
- ZFP64 (ZFP64 zinc finger protein)
- CLCF1 (cardiotrophin like cytokine factor 1)
- UBE3A (ubiquitin protein ligase E3A)
- TSNAXIP1 (translin associated factor X interacting protein 1)
- TAC3 (tachykinin precursor 3)
- KCNK12 (potassium two pore domain channel subfamily K member 12)
- PRDM11 (PR/SET domain 11)
- HABP2 (hyaluronan binding protein 2)
- ACP3 (acid phosphatase 3)
- ZNF446 (zinc finger protein 446)
- PACS1 (phosphofurin acidic cluster sorting protein 1)
- CLBA1 (clathrin binding box of aftiphilin containing 1)
- PHOX2B (paired like homeobox 2B)
- C4BPA (complement component 4 binding protein alpha)
- LAT2 (linker for activation of T cells family member 2)
- HOXA9 (homeobox A9)

Decreased expression (99):
- AHNAK2 (AHNAK nucleoprotein 2)
- REM1 (RRAD and GEM like GTPase 1)
- SDC3 (syndecan 3)
- BEGAIN (brain enriched guanylate kinase associated)
- SLC16A4 (solute carrier family 16 member 4)
- BMP10 (bone morphogenetic protein 10)
- CD3D (CD3 delta subunit of T-cell receptor complex)
- ETV7 (ETS variant transcription factor 7)
- DGAT1 (diacylglycerol O-acyltransferase 1)
- PWAR5 (Prader Willi/Angelman region RNA 5)
- TAB1 (TGF-beta activated kinase 1 (MAP3K7) binding protein 1)
- PRR4 (proline rich 4)
- KREMEN2 (kringle containing transmembrane protein 2)
- CYP2B7P (cytochrome P450 family 2 subfamily B member 7, pseudogene)
- MOB3B (MOB kinase activator 3B)
- MAP2 (microtubule associated protein 2)
- AKAP5 (A-kinase anchoring protein 5)
- SH3TC1 (SH3 domain and tetratricopeptide repeats 1)
- ATP8B2 (ATPase phospholipid transporting 8B2)
- GSTCD (glutathione S-transferase C-terminal domain containing)
- TRAIP (TRAF interacting protein)
- MRPS18C (mitochondrial ribosomal protein S18C)
- YIF1B (Yip1 interacting factor homolog B, membrane trafficking protein)
- DEF6 (DEF6 guanine nucleotide exchange factor)
- RAD54L2 (RAD54 like 2)
- FRMD1 (FERM domain containing 1)
- GRPR (gastrin releasing peptide receptor)
- AHSP (alpha hemoglobin stabilizing protein)
- NPTX2 (neuronal pentraxin 2)
- CRLF1 (cytokine receptor like factor 1)
- LIME1 (Lck interacting transmembrane adaptor 1)
- JAM3 (junctional adhesion molecule 3)
- MYOZ3 (myozenin 3)
- CUZD1 (CUB and zona pellucida like domains 1)
- FLCN (folliculin)
- CPEB3 (cytoplasmic polyadenylation element binding protein 3)
- VAX2 (ventral anterior homeobox 2)
- KLF2 (KLF transcription factor 2)
- NDE1 (nudE neurodevelopment protein 1)
- CHST8 (carbohydrate sulfotransferase 8)
- RUFY2 (RUN and FYVE domain containing 2)
- TSC22D4 (TSC22 domain family member 4)
- GPR176 (G protein-coupled receptor 176)
- RFPL1S (RFPL1 antisense RNA 1)
- MMP17 (matrix metallopeptidase 17)
- AGMAT (agmatinase (putative))
- PCDHA5 (protocadherin alpha 5)
- DSPP (dentin sialophosphoprotein)
- EGFL7 (EGF like domain multiple 7)
- DYSF (dysferlin)
- VPS9D1 (VPS9 domain containing 1)
- CDK18 (cyclin dependent kinase 18)
- CYP1A1 (cytochrome P450 family 1 subfamily A member 1)
- ADAMTS13 (ADAM metallopeptidase with thrombospondin type 1 motif 13)
- ARHGEF17 (Rho guanine nucleotide exchange factor 17)
- FBXL8 (F-box and leucine rich repeat protein 8)
- C5AR1 (complement C5a receptor 1)
- ACTG2 (actin gamma 2, smooth muscle)
- ZIC3 (Zic family zinc finger 3)
- FCN1 (ficolin 1)
- TYRP1 (tyrosinase related protein 1)
- ACADS (acyl-CoA dehydrogenase short chain)
- CGREF1 (cell growth regulator with EF-hand domain 1)
- RELN (reelin)
- CFHR4 (complement factor H related 4)
- ADGRE1 (adhesion G protein-coupled receptor E1)
- NYNRIN (NYN domain and retroviral integrase containing)
- GUCY1B2 (guanylate cyclase 1 soluble subunit beta 2 (pseudogene))
- AIRE (autoimmune regulator)
- ZNF747 (zinc finger protein 747)
- DVL1 (dishevelled segment polarity protein 1)
- TCTN2 (tectonic family member 2)
- RNF2 (ring finger protein 2)
- MATN3 (matrilin 3)
- CCDC71 (coiled-coil domain containing 71)
- CD1A (CD1a molecule)
- ERN2 (endoplasmic reticulum to nucleus signaling 2)
- TGFBR1 (transforming growth factor beta receptor 1)
- TLR2 (toll like receptor 2)
- PLEKHO1 (pleckstrin homology domain containing O1)
- NTF3 (neurotrophin 3)
- CAPN5 (calpain 5)
- SLIT2 (slit guidance ligand 2)
- STAG3L1 (STAG3 cohesin complex component like 1 (pseudogene))
- CHRM3 (cholinergic receptor muscarinic 3)
- PDE6B (phosphodiesterase 6B)
- SLC7A7 (solute carrier family 7 member 7)
- FKBP10 (FKBP prolyl isomerase 10)
- VEGFB (vascular endothelial growth factor B)
- COX6A2 (cytochrome c oxidase subunit 6A2)
- ALPK1 (alpha kinase 1)
- NPY4R (neuropeptide Y receptor Y4)
- CRY2 (cryptochrome circadian regulator 2)
- HTR1E (5-hydroxytryptamine receptor 1E)
- MTHFD2L (methylenetetrahydrofolate dehydrogenase (NADP+ dependent) 2 like)
- HOXB2 (homeobox B2)
- ZSCAN2 (zinc finger and SCAN domain containing 2)
- H1-3 (H1.3 linker histone, cluster member)
- SLC2A11 (solute carrier family 2 member 11)

Gene list: etiocholanolone-3639
